Perturbed factor: CDC25B (DataSet_03_042)
Species: Homo sapiens
Database: KnockTF
Method: differential expression after knockdown or knockout of a transcription factor or cofactor; direction is not given

Most changed genes, in the source's order (500):
IFI44L, CMPK2, TRIM22, SAMD9, IFIT3, OAS2, PSMB8, RTP4, LAMP3, HERC5, GIMAP2, PSMB9, IFIT2, IFI44, MX2, BST2, IFIT1, UBE2L6, AGR3, DDX60, IFI27, TRANK1, CRISP3, XAF1, NMI,
FGF13, SHFL, RSAD2, USP18, OAS1, BATF2, PARP12, GBP3, GMPR, TNFSF10, TAP1, KRT6A, DDX60L, ABCA12, SCUBE2, OAS3, OASL, MX1, HMCN1, BLNK, IFITM1, PARP9, ARRDC3, SP110, NLRC5,
SYBU, RIGI, CAV1, CCL5, HLA-B, TRIM21, SULF1, FAS, ISG20, COL5A2, LGALS3BP, IFIH1, IFIT5, IFI35, TMEM140, GRAMD1C, CALCR, AKR1C3, ERRFI1, HCP5, KRT23, DTX3L, NTN4, MACC1, STAT1,
HLA-C, S100P, UBE2E2, BTN3A2, PATL2, IRF7, OPTN, HLA-A, CEACAM6, SAMHD1, GBP1, SP100, PLSCR1, CSTA, ZNFX1, TAP2, CDCA7L, GALNT7, ISG15, PAPSS2, IFNB1, DSCR8, FILIP1L, ELAPOR1, C6orf141,
RLN2, COL3A1, CEACAM5, TRIM38, RBM43, IRF2, IFI6, SPRR1B, SGPP2, AGR2, SLC2A10, TDRD7, CALB2, MUCL1, UGT2B15, KLF4, HLA-F, UGDH, H2BC4, BAX, SH3BGRL, SELL, MVP, HERC6, ITM2A,
COXFA4L3, MLKL, CDH18, PARP14, PRSS16, GCHFR, TMEM87B, HDX, H2BC21, KLK11, TLR2, CYP1B1, PRRG1, SIDT1, STT3A, SDCBP, NFKBIZ, GRB14, CXCL11, FHL1, NRIP1, IL18, HLA-G, CCDC83, VAV3,
LYN, IL20, UBE2M, SASH1, GPR87, LOC401052, MUC1, ARNT2, PNPT1, NBPF4, ADM, GLRA3, IRF1, OPHN1, H4C8, PKIB, BBS12, HLA-J, CTHRC1, HMGN5, COBL, IFITM3, DOK5, PXDN, TIMP2,
LAP3, PLCB4, MAP2, B3GALNT1, TRIM5, CSGALNACT1, HAPLN1, COL4A6, PDZK1, HSD17B11, IFITM2, FAT1, MYD88, CDC6, APOL1, TMEM123, JSRP1, RNF149, NR1D2, CCR1, PIBF1, UBE2T, MAP4K3, PKIA, PCGF5,
CTSC, FLYWCH2, FZD6, NCKAP5, ELOVL7, DLST, SLIT2, TFF3, TGFB2, SLITRK6, TAF1D, MYO16, BMP5, BEX5, DUSP10, CDK1, SOX2, CAPN8, C14orf132, EPDR1, WIPI1, APOL3, MOV10, UPK3A, MEIS2,
IFT70B, CYFIP2, HSH2D, EIF4EBP1, DSG2, ZNF624, BNIP3L, SMAD1, ADGRF4, SAT1, EGF, CTBS, ARL15, IGF1R, CIRSR, IL15, TRIM69, C9orf152, ZFYVE26, ANXA1, HOMER1, SPATS2L, GBP2, SAMD9L, CAPN2,
CASP7, FGF17, STX17, RNFT1, RNF19B, EIF2AK2, RPS6KC1, KLF6, PLS1, ENPP5, DPYD, H3C2, PEX12, PHF11, ARMCX2, CADPS2, BIRC7, HNRNPA1, PCP4, MATK, MATN3, LYSMD3, LOC728819, CTSH, NTHL1,
ZNF750, GPR158, ANXA3, STIP1, PHGDH, ADAR, PML, GPT2, ZMAT1, MBOAT1, PYGL, CDT1, YPEL3, RAP2C, CALCOCO1, PHOSPHO2, SIPA1, FOXI1, ANKRA2, ATP8B1, WWP1, MBNL3, SERPINA1, NXN, SOD2,
TNFRSF21, RND3, FAR1, EPRS1, GPX8, MIR142, CA2, S100A16, MIR34A, ATP8B2, ANKRD36B, PRICKLE2, LYAR, RIT1, GPNMB, CPE, GRM4, CXCL16, LRFN1, RBM14, MRPL11, KAT2B, SDR16C5, TCEAL8, ARMCX1,
PIP5K1A, KMO, ASB9, SSC5D, MAST1, SCIN, HCG4, AP1S1, PFKM, SLC16A14, LOC257396, NKAPP1, RPN1, SHISA5, SGMS1, GNB4, SEC24D, PKD2, DZIP3, PCDH8, SEPTIN1, ZNF513, NUCB2, TPK1, SOX9,
CLEC11A, PLPP1, BTN3A3, ADORA2B, EFR3A, SLC1A1, MCM5, BCAT2, FBXO8, TMEM160, SECTM1, ALDOC, RDX, AGBL2, TRIM16, ACVR1, TP53INP2, MDK, C11orf96, ULBP2, SETBP1, TRIM6, SPRY2, CARINH, SLC38A3,
FSIP1, NUDT13, LAMC2, SEC24B, LGALS9, UHRF1, MEIS1, PRORSD1P, PITPNB, NAP1L2, ATP6V0A4, SHMT2, RFC2, CD320, GPRC5B, NAT1, KLHDC7B, TFF1, RRM1, NR4A2, FBXO17, WDR5B, HSPBAP1, RIN2, ST6GALNAC2,
SLC39A7, C1orf226, ICAM3, BAK1, EIF3I, NIPSNAP3A, DUOXA2, SLC37A3, CNOT12, BEX2, TOP1, ITGAE, TMEM45A, AREG, LSM2, CPSF1, GOLPH3L, TAPBPL, PMAIP1, PRLH, DNLZ, AMIGO2, ATP2B1, EHHADH, UBLCP1,
COL4A5, PSENEN, PDIK1L, SELENOM, EGR3, HAND2, CDK6, PSMC3, H2AC6, THOC6, H1-2, IL34, PTPRK, TIMM50, TBKBP1, CDA, PCDHB14, PPIF, TNNT1, ETFRF1, ZNF793, POLR2J2, NDUFS7, CDK18, PSAT1,
FMO4, CAV2, MYBL1, PICK1, SLC16A4, STARD4, THOP1, RPPH1, ACTR3C, TM4SF1, WDR76, HECTD1, SLC41A2, PLEKHA7, ARRDC4, PABPN1, LAMB2P1, NECTIN3, PCDHB16, KLF10, SHROOM2, PCDH10, LOXL1, CYP2J2, ANKRD39,
KCNE4, FMR1, RIMKLB, NRP1, ZC3HAV1, ERC2, CRLF3, MEGF6, ISL2, PLEKHF2, CHMP5, PGAM5, QPRT, CENPM, MR1, CDC45, ARMCX3, SLC25A10, ASCL1, MYBL2, USE1, HLA-E, IGFBP3, ITGA3, ULK1
